# ZFP64

Organism: Homo sapiens
Source: Harmonizome dataset CM4AI KOLF21J CRISPRi Gene Perturbation Atlas
Set type: gene perturbation
Association: gene-gene perturbation associations by differential expression of gene A following perturbation of gene B
Measurement: gene expression by RNA-seq

ZFP64 zinc finger protein.  (NCBI Entrez Gene Database, 55734)

Increased expression (274):
SYNPO2L GRXCR1 ANXA10 RHCG ROM1 AMN TBC1D3B SMKR1 HLA-DOB CARD6 CNDP1 ZBED5 LCN15 AMER2 KCNRG SIX3 HBA2 OR5V1 BTG4 PLA1A HPGD NOTUM PRAM1 AVP ERMN
CPB2 H3C13 COL8A1 BAK1 SPINK6 PCDHB1 HTR6 PDYN ELMO3 DNASE1L2 SLC6A1 CD1C MAP3K7CL VTN CDH5 PRRT4 CEMP1 IGFL2 GPR52 SCN2B PKP1 CILP NEU4 SSTR5 CMBL
MFAP5 MYCT1 GIMAP4 OTUD6A FAM221B BHLHE40 F7 MS4A18 TNS4 GDNF HSD3B2 PLCH2 TM4SF5 CAPNS2 TOMM20L P4HA3 RNF168 APLN TMEM191B GJB5 GJB3 TEF PAX3 PAX5 FAM199X
SPATA31G1 OTOR CWC22 PKD2L1 PDC CEACAM8 TMPRSS7 TMPRSS4 SAG MYPN XKRX LRTM3 KCND3 MLANA DLEU7 AVPR1B OR1R1 FAM90A12 PRR20G AGA-DT CIMIP3 ACP4 CCDC197 CATSPERZ RTL5
CCN5 DEPP1 TMEM275 ALDOB IQGAP1 LRRN4CL DNASE2B LRIT3 CXCL11 CATSPER3 C3orf80 CLIP4 ERVFRD-1 C4orf17 ISM2 CYP26C1 TBX21 ZNF99 NDRG1 TLR7 ADGRG1 ACE2 TMEM119 NPIPB7 RNF144A
HAL TAS1R2 SAMD15 PPM1G SASH3 CCR4 EXOC3L1 C1QTNF1 ZAN TMPRSS11A SLC28A3 DMTN CLDN34 EBLN1 HSD17B13 EHF CRYBB3 PRM1 SLC32A1 DEFB4A CBX8 TRIM55 COX6A2 DRD2 OR56A4
SLC13A2 PDCD1 SCGB1A1 SMYD1 SLC25A52 BAIAP3 PHC2 EBF2 IL17REL ITGBL1 GFI1B KCNK9 TCEA3 IFNL4 TEKT2 PENK PNO1 INCA1 NCR3 CTRB1 C1orf105 EHMT2 NOTCH1 PLA2G2C KCNA5
ADCY4 GBX2 NR5A1 SYNGR4 COL17A1 RPL36AL EGR2 KLK3 CHIT1 MESP1 ITGB3 TF CLEC9A RRP1 GFRAL KLC4 STH BOLA2 ITIH2 CENPF ITIH6 LYZ MMP10 GSTT2 SDSL
CLCNKB NMUR2 HIRIP3 SLC10A5 UGGT1 SGCA SOST EBI3 FXYD3 AMPD1 DBH LDHC GALNT15 PPEF2 EPX NUTM2A RGR ALOX5AP S100A5 CPB1 KHDC3L FZD1 NPIPA3 THSD1 FGF16
SULT1C3 TSHZ1 BRICD5 LGALS4 MXD4 CRACR2B CHRNG GET4 RBL1 L3MBTL1 SRSF12 ATP13A2 SNX14 TOPBP1 ZNF587 FZD7 TMC8 CYP27B1 NAV2 RLIM H3C1 ANAPC10 KHDC1 MYLK MRFAP1L1
KCNIP4 NSA2 FLRT2 CUL3 SLC13A5 SUPT7L BLM MRM1 PTK2 UNC5D ARHGEF33 OLFML3 SHISA2 SLC22A23 ECH1 CPOX PPIP5K1 SLCO5A1 SH3D19 DNPEP CDKN1C MTRR SLFN13 TMEM219

Decreased expression (124):
- OR2A7 (olfactory receptor family 2 subfamily A member 7)
- MYOZ1 (myozenin 1)
- TBX6 (T-box transcription factor 6)
- MMRN2 (multimerin 2)
- KCNK13 (potassium two pore domain channel subfamily K member 13)
- LAG3 (lymphocyte activating 3)
- ZNF160 (zinc finger protein 160)
- GPR37L1 (G protein-coupled receptor 37 like 1)
- PPP5C (protein phosphatase 5 catalytic subunit)
- LKAAEAR1 (LKAAEAR motif containing 1)
- ADH6 (alcohol dehydrogenase 6 (class V))
- IMPG1 (interphotoreceptor matrix proteoglycan 1)
- DGAT1 (diacylglycerol O-acyltransferase 1)
- TSKS (testis specific serine kinase substrate)
- HNRNPA1L2 (heterogeneous nuclear ribonucleoprotein A1 like 2)
- SPATA20 (spermatogenesis associated 20)
- GC (GC vitamin D binding protein)
- ZBTB3 (zinc finger and BTB domain containing 3)
- TBCC (tubulin folding cofactor C)
- NDC1 (NDC1 transmembrane nucleoporin)
- NES (nestin)
- UBA7 (ubiquitin like modifier activating enzyme 7)
- PTGER4 (prostaglandin E receptor 4)
- ARF3 (ARF GTPase 3)
- TLE6 (TLE family member 6, subcortical maternal complex member)
- ARL5C (ARF like GTPase 5C)
- ARHGEF38 (Rho guanine nucleotide exchange factor 38)
- TALDO1 (transaldolase 1)
- ZNF492 (zinc finger protein 492)
- ATP11C (ATPase phospholipid transporting 11C (ATP11C blood group))
- EXO1 (exonuclease 1)
- TRIM17 (tripartite motif containing 17)
- MUC6 (mucin 6, oligomeric mucus/gel-forming (gene/pseudogene))
- LRR1 (leucine rich repeat protein 1)
- TACR2 (tachykinin receptor 2)
- DUSP15 (dual specificity phosphatase 15)
- DNALI1 (dynein axonemal light intermediate chain 1)
- ZNF688 (zinc finger protein 688)
- CNTN5 (contactin 5)
- TAL2 (TAL bHLH transcription factor 2)
- CATSPERD (catsper channel auxiliary subunit delta)
- RABL6 (RAB, member RAS oncogene family like 6)
- MYH7B (myosin heavy chain 7B)
- CSDC2 (cold shock domain containing C2)
- PREX2 (phosphatidylinositol-3,4,5-trisphosphate dependent Rac exchange factor 2)
- MALT1 (MALT1 paracaspase)
- C1QL2 (complement C1q like 2)
- KLF5 (KLF transcription factor 5)
- USP14 (ubiquitin specific peptidase 14)
- VWF (von Willebrand factor)
- EMC8 (ER membrane protein complex subunit 8)
- HTR1B (5-hydroxytryptamine receptor 1B)
- MARCHF10 (membrane associated ring-CH-type finger 10)
- DDI2 (DDI proteasomal shuttling factor 2)
- GREP1 (glycine rich extracellular protein 1)
- PLAA (phospholipase A2 activating protein)
- CNR2 (cannabinoid receptor 2)
- G3BP1 (G3BP stress granule assembly factor 1)
- EBF3 (EBF transcription factor 3)
- TMEM132D (transmembrane protein 132D)
- ARHGAP26 (Rho GTPase activating protein 26)
- GAB1 (GRB2 associated binding protein 1)
- CH25H (cholesterol 25-hydroxylase)
- NLGN3 (neuroligin 3)
- APP (amyloid beta precursor protein)
- GRIN1 (glutamate ionotropic receptor NMDA type subunit 1)
- MEIS1 (Meis homeobox 1)
- ZC3H12D (zinc finger CCCH-type containing 12D)
- OSGEPL1 (O-sialoglycoprotein endopeptidase like 1)
- SLC44A4 (solute carrier family 44 member 4)
- HSPD1 (heat shock protein family D (Hsp60) member 1)
- AGAP6 (ArfGAP with GTPase domain, ankyrin repeat and PH domain 6)
- WDR24 (WD repeat domain 24)
- CELF2 (CUGBP Elav-like family member 2)
- RSBN1L (round spermatid basic protein 1 like)
- AR (androgen receptor)
- DRC3 (dynein regulatory complex subunit 3)
- HAP1 (huntingtin associated protein 1)
- ZDHHC19 (zDHHC palmitoyltransferase 19)
- ZNF836 (zinc finger protein 836)
- NDE1 (nudE neurodevelopment protein 1)
- ZNF585A (zinc finger protein 585A)
- MTAP (methylthioadenosine phosphorylase)
- NPDC1 (neural proliferation, differentiation and control 1)
- ACKR4 (atypical chemokine receptor 4)
- UXT (ubiquitously expressed prefoldin like chaperone)
- CPXM1 (carboxypeptidase X, M14 family member 1)
- EFNA5 (ephrin A5)
- TDRKH (tudor and KH domain containing)
- ENTPD4 (ectonucleoside triphosphate diphosphohydrolase 4)
- NHLH1 (nescient helix-loop-helix 1)
- ZNF391 (zinc finger protein 391)
- HS3ST1 (heparan sulfate-glucosamine 3-sulfotransferase 1)
- PDGFA (platelet derived growth factor subunit A)
- CCDC91 (coiled-coil domain containing 91)
- LOXL1 (lysyl oxidase like 1)
- ARSD (arylsulfatase D)
- STC1 (stanniocalcin 1)
- NID1 (nidogen 1)
- GTPBP10 (GTP binding protein 10)
- TSPYL4 (TSPY like 4)
- ZNF846 (zinc finger protein 846)
- SRSF4 (serine and arginine rich splicing factor 4)
- TMEM165 (transmembrane protein 165)
- SALL2 (spalt like transcription factor 2)
- HECTD3 (HECT domain E3 ubiquitin protein ligase 3)
- PGCKA1 (PDCD10 and GCKIII kinases associated 1)
- GPC2 (glypican 2)
- ZNF121 (zinc finger protein 121)
- ERN2 (endoplasmic reticulum to nucleus signaling 2)
- APBA2 (amyloid beta precursor protein binding family A member 2)
- RTN3 (reticulon 3)
- KNTC1 (kinetochore associated 1)
- TTC39B (tetratricopeptide repeat domain 39B)
- KCTD10 (potassium channel tetramerization domain containing 10)
- SLC22A17 (solute carrier family 22 member 17)
- ZNF704 (zinc finger protein 704)
- MYO7A (myosin VIIA)
- POMGNT1 (protein O-linked mannose N-acetylglucosaminyltransferase 1 (beta 1,2-))
- TFDP2 (transcription factor Dp-2)
- NCAPG (non-SMC condensin I complex subunit G)
- ARHGEF26 (Rho guanine nucleotide exchange factor 26)
- REEP3 (receptor accessory protein 3)
- ATOSB (atos homolog B)
